Set: LJP006 HME1 3H-gefitinib-0.12
Species: Homo sapiens
Database: Enrichr library LINCS L1000 Chem Pert
Set type: genes differentially expressed after treatment with a drug or compound
Resource: https://clue.io/

Up-regulated or higher (25):
MEIS2, MOXD1, ANXA1, JAM3, SULF1, CDKN1B, DEPP1, SFRP4, PHYH, NME4, ABHD4, SERPINA3, TSC22D3, UCHL1, DNAJB2, TSPAN8, NEBL, TPD52L1, SORL1, TNIK, MAP3K5, MGP, OXTR, CYP1B1, DEPTOR

Down-regulated or lower (84):
ACP5, AQP3, ARHGEF2, ARL4C, CAST, CCL20, CCL4, CCND1, CD55, CHIC2, CHST15, CRABP1, CRABP2, CXCL8, DDX3Y, DUSP4, DUSP5, DUSP6, EGR1, EGR3, EIF1AY, EREG, FOSL1, G0S2, HSPH1,
ICAM1, IER2, IER3, IFITM3, IGFBP7, IL1B, IL1RN, JUN, KDM5D, KRT17, KRT5, KRT6B, KYNU, LIF, LST1, MAFF, MMP9, MT1E, MT1F, MT1G, MUC5B, MYC, NPIPB3, NRIP1, NRP1,
PDE2A, PDE4A, PHLDA1, PHLDA2, PLAUR, PNP, PTGS2, PTPRO, RBP4, REG3A, RNASE1, S100A8, S100A9, SDC4, SEL1L3, SERPINB2, SLC2A3, SLC35F2, SLC38A1, SLCO4A1, SPHK1, SPP1, SPRR1A, SPRY4, SRGN,
SST, STC1, TFPI, TFPI2, THBD, TLR4, TM4SF1, VEGFA, ZNF91
